Gene list: GSE154074 1 V 0 BLEOMYCIN MOUSE
Species: Mus musculus
Database: Enrichr library RummaGEO DrugPerturbations 2025
Study: GSE154074
Set type: genes differentially expressed after treatment with a drug or compound
Resource: https://rummageo.com/

Up-regulated or higher (863):
Rpl37a, Napsa, Ext1, Hcls1, Atp6v0d2, H3c1, Pamr1, Slc15a3, Aplnr, Adora2a, Adamts2, Fgd3, Emp3, Bcam, Eef1a1, Satb1, Tfec, Foxm1, Nmnat2, Nrcam, Exoc4, Arl4c, Ezh2, Plxnc1, Dtx4,
Top2a, Hk3, Lbh, Socs3, Hgf, Prc1, Fmod, Arpc1b, Hic1, Ptprc, Lgi2, Relb, Tmem178, Malt1, Slc40a1, Zeb2, Pabpc1, Selenon, Rgs4, S100a6, Ifnar1, Pld4, Lamc2, Has2, Lhfpl2,
Isg15, Lgals3bp, Ager, Gpr153, Lgals1, Lamc1, Dab2, Fbln5, Plcg2, Syt12, Ccng1, Fat1, Col5a3, Spink5, Esyt1, Flrt3, Olfm4, Lama1, Rasgrp3, Ccn4, Arhgap15, Ckap2l, Pcdh17, Rnf149, Ctsk,
Actr3, Dchs1, Atp6v0a1, Susd6, Ccn1, Cd48, Mest, Disp2, Aoah, Tmem176a, Cldn4, Pcdh18, Plekho2, Pilra, Gadd45b, Rcan1, HLA-DMB, Cldn18, Cd19, Epsti1, Cd63, Abca1, Tnfrsf12a, Wnt6, Tmsb10,
Col5a2, Klhl6, Tnfrsf13c, Tmem26, Tgif1, Nfkbie, Ms4a7, Ipcef1, Egr3, Sparc, Tnfrsf1a, Olfm1, Ctsd, Pgf, Icam5, Uck2, Vim, Mafb, Nrep, Uap1l1, Cxcl12, Runx3, C1qtnf6, Agrn, Jpt1,
Pole, Btk, Psmd8, Pdlim1, Col4a1, Mtfr2, Kif26b, Zgrf1, Msr1, Cybb, Bmper, Armc7, Hcn1, Hexa, Dock10, Lrp1, Col15a1, Cd200r1, Pkm, Sh2b2, Aprt, Rps7, Mtnr1b, Ube2c, St8sia4,
Map2, Pdpn, E2f8, Cd3e, Col1a2, Cx3cr1, Rps27a, Npc2, Ptger4, Mef2c, Myo1f, Podxl, Dpysl3, Myh9, Fcer1g, Abhd12, Vcan, Tpx2, Actg1, Gpr132, Tmem74, Prkcb, Card11, Ahnak2, Ssr2,
Rgs19, Ccdc80, Lgmn, Blnk, Vsir, Hivep3, FCGR1A, Arhgap20, Fmnl1, Cyba, Plxna1, Mcm5, Kynu, Ptgir, Pfn1, S100a14, Slc11a1, Tasl, Hbegf, Sh3pxd2b, Mfsd12, Itga2, Sdcbp, Ptger2, Cd44,
Cotl1, Jak1, Cdca2, Plscr3, Rps6, Unc5b, Sh3bp2, Hhex, Pik3cd, Emid1, Frzb, Ltbp3, Thbs1, Fbn2, Rplp0, Pim1, Sema5a, Pdgfrb, Rhog, Pif1, Lox, Snn, Adamts12, Tgfb2, Tnfrsf13b,
Parvg, Il1rn, Tuba1c, Mex3a, Prrt1b, Ctss, Nos2, Serpine2, Fcer2a, Ncapd2, Laptm5, Tnfrsf1b, Etv4, Robo2, Wnt5a, Tmem156, Fam111a, Veph1, Fstl1, Cdh11, Mmp19, Slc27a6, Mmp12, Tgfbr2, Evi2a,
Kif15, C1qb, Tnfaip2, Ptpn6, Kif20a, F2r, Ier3, HLA-DOA, Arpc4, Dpep2, C3ar1, Sirpa, Tacc3, Slc20a1, Ly6d, Cers6, Smc2, Ednra, Kif2c, Arl11, Rap2a, Rac2, Ndnf, Rap2b, Itih3,
Ect2, Clec4d, Brinp1, Sash3, Cd300lb, Evi2b, Eda2r, Arhgap4, Col6a3, Phldb2, Gpnmb, Capn6, Unc93b1, Tnc, Cyth4, Ism1, Bgn, Tspan32, Il10ra, Plin2, Dbn1, Grn, Coro1a, Kif18b, Gja1,
Ikzf1, Pik3cg, KIAA0930, Il17ra, Itga4, Blk, C1qc, Ltb, Man2b1, Ntrk2, Nlrc3, Rab31, Rab11fip5, Aen, Clmp, H1f5, Zmat3, Cd72, Rexo2, Rpl13a, Sema4d, Trp53, Lamb3, Clcn5, Ncapg,
Rgs16, Wsb1, Furin, Plppr3, Tmem37, Col6a2, Ch25h, Cdk1, Cilp, Ptk2b, Cysltr1, Vps25, H1f1, Spi1, Ctsl, Sbk1, Prr5l, P4ha3, Igfbp4, Cd8a, Brca1, Mark1, Rassf4, Cpxm1, Tmsb4x,
Ppic, Slc7a8, Lat2, Trem2, Rps6ka3, Pik3r3, Gdf15, Atp6v0c, Slc44a2, Frrs1, Rel, Nid1, Pbk, Plxnd1, Hspg2, Vmp1, Ctsc, Troap, Gla, Col16a1, Tgm1, Cr2, Tgfb3, Tmem106a, Svep1, Marco,
Abcg1, Ciita, Rspo2, Nxpe4, Kntc1, Sardh, Elovl1, Mmp8, Mmp14, Rps11, Col18a1, Cenpn, Gpsm3, Elf4, Themis2, Nfam1, Snx20, Ncapg2, Kif22, Cep55, Ms4a2, Clec7a, Ctsz, Ccbe1, Tspan5,
Mical1, Zfp521, Apobec1, Cxcl14, Tpm4, Gnai2, Ttyh2, Krt6a, Mfap5, Timp1, Msn, Dhfr, Iqgap3, Fcmr, Dtl, Fads2, Cdkn1a, Scarb1, Neurl3, Ly9, Gtse1, Nuf2, Fam167b, Gng11, Ier5,
Insyn2b, Frem1, Fzd1, Nrros, Rps8, Pappa, SGO2, Dclk1, Apbb1ip, Slc18a1, Sox4, Fgr, Mrc2, Rfc3, Mcm2, Igfbp7, Slc37a2, Tnfrsf11b, Skap2, Cnn2, Serpine1, Tnip3, Fn1, Myo5a, Diaph3,
Tnf, Lrrc8c, Tcirg1, S100a4, Tspan8, Shroom4, Racgap1, Prrx2, Rpsa, Pkhd1, Phex, Gja5, Ifngr2, Csf1r, Ugcg, Pld3, Gas7, Fxyd5, Rasgrp1, Lrrc15, Fermt3, Pmepa1, Rpl30, Hvcn1, Sgk1,
Tvp23a, Ccna2, Fscn1, Litaf, Cenpa, Lsp1, Syk, Sesn3, Gja4, Aspm, Megf10, Egr2, Cd276, Wnt7a, Dglucy, Ttyh3, Sbno2, Ctps1, Nfkbid, Ripor2, Slc26a4, Adcy7, Gask1b, Phlda1, Armcx4,
Rnf213, Pou2af1, Il21r, Cd84, Arhgap11a, Scube1, Armcx1, Atg9b, Fth1, Krt18, Col1a1, Plau, Ckap2, Adgra2, Ifit2, Cd180, KIF4A, Csmd1, Kif20b, Cd5l, Lrp12, Adam23, Anxa3, Xylt1, Chst3,
Pabpc4l, Crlf1, Sell, Dctd, Mmp2, Uhrf1, Adgre1, Msrb1, Casp3, Sparcl1, Necap2, Loxl1, Arhgdib, Plekhg4, Tlr1, Ereg, Olr1, Fam110d, Spp1, Bcl11a, Arhgap40, Nfkb2, Irf5, Spdl1, Itgam,
Lpcat2, Esd, Pou2f2, Sfrp1, Tlr9, Slc29a3, Itgb5, Ikzf3, Cd34, Cacna1d, Ccnd1, H3c13, S1pr2, Piezo2, Arhgap19, Apex1, Enc1, Cyp7b1, Scml4, Icam1, Rhoh, Manba, Tnfaip8l2, Lipa, Orai2,
Hif1a, Pidd1, Emilin1, Nrp2, Cstb, Nr5a2, Sgpl1, Psd4, Gpr176, Ca2, Bhlhe40, Glipr2, Rab8b, Dck, Itgb2, Cd79a, Susd4, Lif, Thbs4, Cd22, FTL, Tlr2, Itgax, Col12a1, Prr11,
Igfbp2, Ppfia4, Fbn1, C1qa, Tubb4a, Klrk1, Mki67, Aurkb, Ptges, C1qtnf5, Axl, ADH1C, Espl1, Ncf1, Psap, Bank1, E2f1, Sting1, Mgp, Tbc1d10c, Celsr3, Kif11, Efemp2, Slamf6, Celf5,
Emilin2, Wnt10a, Myd88, Rrm2, Snai1, Lcn2, Hmox1, Postn, Calu, Anxa1, Siglec1, Steap3, B4galt5, Cdkn2b, Fabp5, Tacstd2, Il2rg, Ncf4, Vav1, Cndp2, Lrp2, Btla, Slamf9, Lacc1, Creg1,
Cd8b1, Pdyn, Ms4a14, Sh3kbp1, Gpx1, Hacd4, Polq, Sesn2, Tifab, Bcl6b, Ptx3, Cacna1i, Mcam, Fam20c, Ifi30, Scamp5, Hexb, Itgb6, Dock11, Col5a1, Ptafr, Tnfsf8, Il1r1, Lck, Col13a1,
Slit2, Rpl32, Ly86, Bard1, Slamf7, Serpinh1, H2ac4, Col4a2, Erln, Tyrobp, Spns2, Fkbp10, B3gnt5, Tgfb1, Rack1, Spry4, P2ry6, Tbc1d2, Prdx2, Ildr2, Haspin, Zfp46, Ccnb1, Itm2a, Dok3,
Acp5, Ccr2, HLA-DQA1, Tmem86a, Apoc2, Nckap1l, Cmtm3, Cd74, Wdr1, H2az1, Scn7a, Slc49a3, Pla2g15, Ptprt, Cenpf, Ptger3, Arhgap30, Cd300lf, Pax5, Hck, Myo1g, Alox5ap, Sema4a, Mvd, Irag2,
Il4ra, Nckap1, Cd79b, Pcdha10, Gimap4, Srxn1, Chl1, Cd52, Tinagl1, HLA-DOB, Colgalt1, Emcn, Fcrl2, Lgals3, Tec, Cdc20, Clec5a, Gm2a, Shisa4, Cd53, Chst14, Ddias, Rab3il1, Fst, Dusp5,
Emp1, Sema6b, Gpr85, Fen1, Gda, Mdga1, Tnfrsf9, Scn3b, Prag1, Dgkk, Actb, Tgfbi, Gpsm2, Adamts4, Extl3, Cd68, Acox3, Slc4a9, Man2a2, Chsy3, Ctsh, Dio3, Mfap4, Nlgn2, Ncald,
Mylip, Prex1, Cenpe, Phlda3, Lcp1, Ulbp1, Cerk, Tceal9, Klhdc8a, Knl1, Plac8, P3h1, Capg, Neil3, Lrrc25, Cxcl16, Nsl1, Fjx1, Fbxw10, Rnf150, Ppp1r9b, Dock2, Ckap4, Psrc1, Marcksl1,
Atp1a3, Lgals9, Ccl22, Pik3r5, Ccnf, Scpep1, Pla1a, Ctsb, Pappa2, Cd248, Clu, Anxa2, Kcnh1, Igf1, Mreg, Ptpre, Rsad2, Dlgap5, Thbs2, Arhgap9, Lhx6, Plk2, Hpse, Gas2l3, Pdgfb,
Tnfsf10, Gyg1, Slc39a14, Antxr1, Csf2rb, Acod1, Col24a1, Tcf19, Myc, Mcm3, Cthrc1, Itga5, Cd6, Arpc5, Ccl2, Cd37, Plek, Lrg1, Apaf1, Gins2, Olfml3, Zranb3, Irf8, Sdc3, Apoe,
Tmem132c, Gapdh, Mcm4, Cfl1, Cemip, Grwd1, Zfp385a, Aim2, Arhgdia, Gusb, Col3a1, Cacnb3

Down-regulated or lower (832):
Abcc8, Abhd3, Acaa1a, Acsl1, Acsl3, Acsm1, Acss1, Actc1, Actn2, Acvr1c, Acvr2b, Adam22, Adam28, Adam33, Adcy5, Adgb, Adgrv1, Adh7, Adipoq, Adprhl1, Adrb2, Agbl2, Agmo, Agr2, Ak7,
Ak9, Akap6, Alas1, Aldh3a1, Aldh6a1, Mak, Alpk3, Ank3, Ankef1, Ankfn1, Ankrd42, Ankrd45, Ankrd66, Anks1, Ankub1, Aox1, Appl2, Aqp7, Por, Arhgdig, Arhgef28, Arhgef38, Arl4a, Arl4d, Armc2, Armc3,
Asb11, Asb14, Ascc2, Aspg, Atp1b1, Atp2a2, Atp2b2, Atp2c2, Atp6v1b1, Atp6v1c2, Atp7b, Baiap2, Bbof1, Bbox1, Bcan, Bcl2l1, Bcl7a, Bex2, Bmpr1b, Bpifb1, Ca11, Cables1, Cacna1b, Cacna1h, Cadps2,
Calcoco1, Camk2n1, Cant1, Cap2, Capn9, Carmil1, Ca3, Casq2, Casz1, Catip, Catsper3, Ccdc13, Ccdc146, Ccdc150, Ccdc157, Ccdc17, Ccdc170, Ccdc180, Ccdc181, Ccdc187, Ccdc191, Ccdc24, Ccdc30, Ccdc33, Ccdc39,
Ccdc40, Ccdc57, Ccdc60, Ccdc78, Ccdc81, Ccdc85a, Ccdc88c, Ccl28, Ccn3, Ccp110, Ccser1, Cd24a, Cd300lg, Cdc14a, Cdh26, Cdhr3, Cdhr4, Cdkl2, Cecr2, Celsr1, Cep126, Cep70, Cep83, Cerkl, Cfap100,
Cfap157, Cfap161, Cfap184, Cfap206, Cfap210, Cfap221, Cfap251, Cfap263, Cfap299, Cfap300, Cfap43, Cfap44, Cfap45, Cfap46, Cfap47, Cfap54, Cfap57, Cfap58, Cfap61, Cfap65, Cfap69, Cfap70, Cfap73, Cfap74, Cfap77,
Cfap91, Cfap92, Cfap96, Cfap97d2, Cfap99, Cfd, Chad, Chrm2, Chrm3, Ciart, Cibar2, Cidec, Cilp2, Cimap1b, Cimip5, CIST1, Ckm, Ckmt2, Clca1, Cldn3, Clic6, Clip2, Clmn, Clxn, Cmya5,
Cnksr2, Cntfr, Col23a1, Col4a6, Col8a2, Colq, Corin, Cox6a2, Cpe, Cpt1b, Cracdl, Cracr2a, Cracr2b, Crocc2, Cry2, Cspp1, Csrnp1, Csrp3, Cux2, Cyp1a1, Cyp2e1, CYP2F1, Cyp2s1, Cyp4b1, Cys1,
D130043K22Rik, Dach2, Dalrd3, Dapk2, Daw1, Dbp, Dcdc2a, Dcxr, Ddo, Ddrgk1, Dedd2, Dennd3, Depp1, Dgat2, Dgkh, Diras2, Dixdc1, Dlec1, Dlx6, Dmd, Dmrt2, Dmrt3, Dnaaf1, Dnaaf11, Dnaaf3,
Dnah1, Dnah10, Dnah11, Dnah12, Dnah2, Dnah3, Dnah5, Dnah6, Dnah9, Dnai1, Dnai2, Dnai3, Dnai4, Dnai7, Dnaja4, Dnajb1, Dnajb13, Dnajb2, Dnal1, Dnali1, Dock9, Dok7, Gpt, Dpep1, Dpp6,
Drc1, Drc11, Drc12, Drc5, Drc7, Drc8, Dspp, Dthd1, Dtna, Dusp1, Dync2h1, Dync2i1, Dynlrb2, Dzank1, Ect2l, Eef1a2, Efcab12, Efcab6, Efhb, Efnb1, Ehf, Elapor1, Elf3, Elmod1, Eml5,
Enah, Endog, Enkur, Eno3, Eno4, Entpd3, Epas1, Epb41, Epb41l4b, Epha5, Drc3, Eps8l1, Erbb4, Erich2, Erich3, Erich5, Ern2, Errfi1, Esrp1, Esrrg, Esyt3, Eva1c, Fabp4, Fam107a, Fam117b, Fam13a,
Fam149a, Fam161a, Fam161b, Fam187a, Fam216b, Fam227a, Fam3d, Fam47e, Fank1, Fbxl13, Fbxo31, Fcgbp, Fer1l6, Fermt1, Flg, Fgfr3, Fhad1, Fhdc1, Fhip1a, Fhl2, Fibin, Fkbp4, Fkbp5, Flt3l, Fmnl2,
Fmo2, Fmo3, Fn3k, Fndc5, Fos, Foxa1, Foxa3, Foxb1, Foxc1, Foxj1, Foxo3, Frmpd2, Fsd1l, Fsd2, Fut9, Gabre, Gabrp, Galnt15, Gata2, Gdpd2, Gfra1, Glul, Gmnc, Gnao1, Gnaz,
Gp2, Gpam, Gpr155, Gpr17, Gprasp1, Gramd2a, Grb7, Grhl1, Gria1, Grip1, Grm4, Gsn, Gsto1, Hamp, Hc, Hcar1, Hddc3, Hecw2, Herpud1, Hhatl, Hif3a, Hmcn2, Hmgcs2, Hoatz, Hrh3,
Hrnr, Hsp90aa1, Hsp90ab1, Hspa12b, Hspa2, Hspa4l, Hspb1, Hspb7, Hsph1, Htr1b, Hydin, Ica1, Ift172, Ift54, Ift81, Ift88, Igf2, Igfbp3, Igfbp5, Igfbp6, Igsf11, Il6ra, Inmt, Iqcg, Iqch,
Iqub, Irx2, Irx5, Itln1, Itpka, Itprid1, Jdp2, Jhy, Kank3, Kash5, Kcna2, Kcnab2, Kcnd3, Kcne3, Kcnh3, Kcnj11, Kcnj15, Kcnj3, Kcnk12, Kcnk2, KIAA0408, KIAA2012, Kif19a, Kif21a, Kif27,
Kif6, Kif9, Klf15, Klf4, Klf5, Klf9, Klhl29, Klhl40, Klk11, Kndc1, Krt5, Krt9, Ky, Lamc3, Lca5, Ldb3, Ldhb, Ldlrad1, Lepr, Lgals12, Lgi3, Lgr6, Lhb, Liat1, Lims2,
Tbx1, Lmo7, Lmod2, Lpar3, Lpin1, Lpin2, Lrat, Lratd1, Lrguk, Lrig1, Lrrc10b, Lrrc23, Lrrc26, Lrrc31, Lrrc36, Lrrc43, Lrrc45, Lrrc51, Lrrc7, Lrrc71, Lrrc74b, Lrriq1, Ltbp4, Ltf, Luc7l3,
Lypd2, Lypd6b, Macrod1, Map1b, Map3k19, Map3k6, Map4k2, Map7, Mapk10, Mapk15, Mapt, Marchf4, Mb, Mcf2l, Mdh1b, Mecom, Mef2b, Megf6, Mgat3, Mgst1, Mlf1, Mlxipl, Mmp15, Mmp28, Mns1,
Mob3b, Morn1, Mpz, Msi2, Mtcl1, Mturn, Mtus1, Mtus2, Muc16, Muc5ac, Muc5b, Myb, Mybpc3, Mybphl, Mycbpap, Mycl, Myh11, Myh6, Myh7, Myh7b, Myl4, Mylk3, Mylk4, Myo18b, Myo1h,
Myo5c, Myom1, Myom2, Myrip, Myzap, Nav2, Ndrg2, Nedd4l, Nek1, Nek10, Nek11, Nek5, Neu4, Ngef, Nherf2, Nipal3, Nkd1, Nme9, Notch4, Nova2, Noxa1, Nppa, Npr3, Nr3c2, Nr4a2,
Nrn1, Nrxn2, Nwd1, Obscn, Odad1, Odad2, Odad3, Odad4, Osbpl6, Otud1, Otx1, P2rx6, P4ha2, Pak1ip1, Papln, Pard3, Pax9, Pck1, Pclo, Pcnt, Pcp4l1, Pcsk1n, Pcyt1b, Pde4c, Pde4d,
Pde9a, Pdia2, Pdk4, Per1, Per2, Per3, Pi16, Pierce1, Pigr, Pim3, Pir, Pitpnm3, Pkn3, Pla2g2c, Plcb4, Plch1, Plch2, Plin1, Plin4, Plin5, Plk5, Pllp, Plp1, Plxna2, Pm20d2,
Pnmt, Pnpla2, Pou3f3, Ppara, Ppargc1a, Ppil6, Ppl, Ppp1r10, Ppp1r14c, Ppp1r1b, Ppp1r9a, Prdx5, Prmt8, Prob1, Prodh, Prom1, Prr15l, Prr18, Ptgfr, Ptpn13, Ptpru, Ptprz1, Pxdc1, Tns1, Qsox1,
Rab11fip4, Rab44, Rac3, Rap1gap, Rasd1, Rasef, Rbm24, Rd3, Reep6, Retn, Rfx2, Rgcc, Rgs11, Rgs22, Rgs9, Rhbdd2, Rhobtb1, Rhpn2, Ribc2, Rilp, Rin2, Rmdn2, Rnf186, Rp1, Rpgrip1l,
Rph3al, Rptn, Rsph1, Rsph14, Rsph4a, Rtkn2, Rusc2, Ryr2, Saxo2, Saxo4, Sbk3, Scgb3a1, Scn5a, Scube3, Sec14l1, Sec14l3, Serpina9, Sh2d4b, Shank2, Shisal1, Sik1, Six1, Six4, Slc10a5, Slc12a2,
Slc12a5, Slc16a11, Slc16a7, Slc17a7, Slc1a4, Slc1a5, Slc22a14, Slc22a5, Slc23a2, Slc27a1, Slc2a12, Slc35f3, Slc38a4, Slc43a3, Slc44a4, Slc4a5, Slc5a3, Slc5a8, Slc6a15, Slc7a10, Slc7a4, Slc9a4, Smad6, Smpx, Sned1,
Sorbs1, Sorbs2, Sorbs3, Xdh, Sox13, Sox2, Sox21, Sox6, Spag16, Spag17, Spag6, Spag8, Spata17, Spata18, Spata31f3, Spata6l, Spdef, Spef2, Spice1, Sptb, Sptbn5, Srcin1, Srsf10, St8sia3, St8sia6,
Stard10, Stard8, Stk33, Stk36, Stmnd1, Strbp, Sult1a1, Sv2b, Syde2, Syne1, Syne2, Syngap1, Synm, Synpo2, Syt17, Syt5, Tacc2, Tacr1, Tas1r1, Tbc1d30, Tcap, Tcp11, Tef, Tekt1, Tekt4,
Tent5b, Tent5c, Tex26, Tff2, Tgfbr3, Thbs3, Thrsp, Tigd4, Tle2, Tmcc2, Tmem121b, Tmem132d, Tmem212, Tmem229a, Tmem232, Tmod1, Tnk1, Tnnc1, Tnni3, Tnnt2, Tns2, Tnxb, Tob1, Togaram2, Tox2,
Tppp3, Trdn, Trim42, Trim54, Trim55, Trp73, Trpm4, Tsc22d3, Tsga10, Tsnaxip1, Tspan1, Tspoap1, Ttc12, Ttc16, Ttc21a, Ttc29, Ttc34, Ttc39a, Ttc6, Ttll10, Ttll13, Ttll3, Ttll6, Ttn, Txlnb,
Txlng, Txnip, Tymp, Ubxn10, Ubxn11, Uchl5, Ucp3, Ulk4, Unc79, Usp2, Usp54, Vat1l, Vpreb3, Vsig8, Vtcn1, Vwa3a, Vwa3b, Wdpcp, Wdr49, Wdr72, Wdr93, Wfdc1, Wnk2, Wnt11, Zbbx,
Zbtb16, Zcwpw2, Zdhhc1, Zmynd10, ZNF23
